# MCF7 BRD4770 10NM 24H

Organism: Homo sapiens
Source: Enrichr library Sciplex Drug Perturbation Signatures 2025
Set type: genes differentially expressed after treatment with a drug or compound
Resource: https://jaspar.elixir.no/

Up-regulated or higher (499):
AATF, ABCA5, ABHD12, ABR, ABTB2, ACSL3, ACSS3, AFF1, AFF4, AGAP3, AHCYL2, AHNAK, AKAP9, ALDH1A1, AMBRA1, ANAPC4, ANKRD28, ANKS1B, AOPEP, AP3B1, APBB2, APOD, AREG, ARHGAP12, ARHGAP21,
ARHGAP24, ARHGAP26, ARID2, ARID3A, ARID4A, ARL15, ARSG, ARTN, ASAP1, ASAP2, ATAD2B, ATG4B, ATP1B1, ATP2B1, ATP5MK, ATRAID, ATRX, AUP1, AUTS2, AXIN1, B4GALT1, BAG3, BASP1, BCAS3, BCL2,
BCL2L1, BCL7A, BMPR1A, BRCA1, BRIP1, BRWD1, BTBD1, BTBD2, BTRC, CACNG4, CADM1, CALCR, CAPN1, CAPZA1, CASTOR2, CCDC159, CCDC170, CCDC7, CCT4, CD151, CDC37, CELSR2, CEMIP2, CERS6, CGN,
CHCHD3, CKS2, CLDN7, CLPTM1, CLU, CMC2, CNKSR3, CNPY3, COA1, COG5, COPG1, COX19, COX4I1, COX7C, CRABP2, CRIM1, CRKL, CSNK1D, CSRP1, CST3, CTNND2, CTSB, CUTA, CXXC5, CYP24A1,
DAAM1, DCAF4, DCDC2, DDX10, DDX23, DENND4A, DENND4C, DGKH, DHTKD1, DNAJB6, DNAJC1, DNAJC3, DNM1L, DNMBP, DNPEP, DOCK7, DPH6, DPP8, DPY19L1, DSCAM, DSPP, DSTN, DTNA, DTNBP1, DYNC2I2,
E2F7, ECE1, EDEM3, EEF1A2, EEF2K, EFCAB14, EHMT2, EIF3E, EIF3J, ELP2, ENO1, EPB41, EPHA4, ERC1, ERGIC3, ERN1, ETF1, EVL, FAF2, FAM107B, FAM120A, FAM168A, FANCC, FANCI, FBH1,
FBXL17, FBXL20, FGF12, FGF13, FNBP1, FREM2, FXYD3, FZR1, GAK, GALC, GARNL3, GATAD2A, GIGYF2, GINS1, GIPC1, GLE1, GMPS, GPD1L, GPD2, GPHN, GPRC5A, GSPT1, GSTM3, GYS1, H3-3B,
HACD3, HEATR5A, HEATR6, HELZ, HERC4, HIF1A, HIPK2, HOOK2, HSF1, HYOU1, IER3, IGFBP5, INPP4B, IRF2BPL, ITCH, ITGB1, ITGB4, ITGB5, ITPK1, JMJD1C, JTB, KALRN, KANSL1L, KANSL3, KAT7,
KAZN, KDM4B, KMT2C, KMT5B, KRT19, KRTAP11-1, LARGE1, LARP4B, LATS2, LDOC1, LITAF, LLGL2, LNPEP, LOC102724023, LOC112694756, LPGAT1, LPP, LRBA, LRCH3, LRP1B, LRRFIP1, MACROD1, MACROD2, MAGI3, MALRD1,
MAML1, MAP2K2, MAPKAP1, MAPKAPK2, MARCHF7, MARK2, MAST4, MAZ, MBNL3, MBTD1, MCC, MCM10, MCM6, MDM2, MED12, MED13, MED13L, METTL15, MGST1, MIA3, MIPOL1, MLXIP, MPP2, MRPS18B, MSI2,
MTR, MYH9, MYO19, MYO1B, MYO5C, MYO9A, MYOF, N4BP3, NALF1, NAV3, NCAPG2, NCOA2, NCOA6, NDUFAB1, NEBL, NECAB1, NFE2L1, NGLY1, NHS, NHSL1, NPAS3, NPM1, NR3C1, NRCAM, NRIP1,
NRP1, NSMCE2, NT5C3A, NUP62, NUP93, NXN, OGA, OGDH, OPHN1, OSBPL8, P2RX4, PACS1, PACSIN2, PAFAH1B1, PAIP2, PAPOLA, PAPSS1, PARD3, PARD3B, PARD6B, PATJ, PAWR, PBX1, PCSK6, PDIA6,
PDLIM7, PDS5A, PFKFB3, PGR, PHTF1, PHTF2, PHYKPL, PIGX, PIK3C2A, PIK3CB, PIP4K2A, PITPNC1, PKP4, PLXDC2, PLXND1, POLR1D, PPFIA1, PPIB, PPM1D, PPP1R12B, PPP1R13B, PPP1R13L, PPP1R15B, PPP2R5E, PRICKLE2,
PRKACB, PRKAG2, PRKAR1B, PRKD1, PRPF4, PRPF8, PRRC2C, PSMA2, PSPH, PTMA, PTPN1, PTPN12, PTPRA, QTMAN, R3HDM1, R3HDM2, RAB11FIP3, RAB31, RAB40C, RABEP1, RAD9A, RARS1, RASSF8, RBBP6, RBCK1,
RBM23, RCOR1, RDX, REEP5, RERG, RESF1, REV1, RFC2, RHBDD1, RHOBTB3, RHOD, RHPN2, RICTOR, RIGI, RMND5B, RNF38, RPL19, RPL37A, RPL5, RPLP1, RPS11, RPS23, RPS27, RPS6KA2, RUSC2,
SAMD4B, SARAF, SBF2, SCAF1, SCFD2, SDK1, SENP6, SERINC5, SERPINA3, SEZ6L2, SFSWAP, SFXN1, SFXN5, SH3BP5, SH3KBP1, SHISA9, SIN3A, SLC22A23, SLC24A3, SLC25A24, SLC25A25, SLC25A42, SLC35D4, SLC39A10, SLC39A6,
SLC4A7, SLC7A2, SLCO3A1, SMG6, SMURF2, SMYD2, SND1, SNX29, SOS2, SPG11, SPIRE1, SPTBN1, SRBD1, SRPK2, SRSF7, SSBP2, SSBP3, SSH1, SSH2, STC2, STK38L, STX16, SUMF1, SYT12, TANK,
TAOK1, TAOK2, TBC1D8, TBC1D9B, TCFL5, TENM3, TET3, TFF1, TGIF1, TIAM1, TIMP3, TLE3, TMEM161B, TMEM184C, TMEM205, TMEM64, TMEM65, TMSB4X, TNRC6C, TP53BP1, TPD52, TPM4, TRAPPC8, TRIM24, TRIM37,
TSPAN12, TTC3, TUBA1A, TUBB4B, TUBGCP2, TXNIP, TYW1, UBE2B, UBE2D2, UBE2R2, UBE4B, UBL3, UBR5, UBXN2A, UBXN7, UGCG, UGDH, UQCRH, USP32, USP8, UTP20, VAV2, VCL, VCP, VGLL4,
VIRMA, VPS8, WAC, WARS2, WASL, WDR26, WDR33, WDR37, WDR44, WDR45, WDR70, WIPF1, WNK1, WWC1, XPO1, YY1AP1, ZC3H3, ZCCHC7, ZNF292, ZNF609, ZNF778, ZNFX1, ZSCAN5A, ZXDC

Down-regulated or lower (497):
DPY19L3, PSME4, ZBTB7A, ACTG1, CDK17, CREBBP, WDR82, YEATS2, ATP6AP1, CALR, PPP2R2D, TLE1, PKIB, TRAM2, PABPC1, ESR1, MED29, EMP2, FBP1, RPL4, FAM168B, LAMP2, TRIM56, MARCHF5, PARP1,
UBXN4, KHDRBS1, EEF2, ARPC2, MLPH, ACACA, GTF2IRD1, GOLGB1, SUPT20H, SMYD3, PRPF40B, RPL37, EIF2A, PPDPF, ZNF398, YME1L1, TAPBP, WWOX, CDH18, CLSTN2, ABL2, TRPS1, MGAT5, TRIP12, APOLD1,
COPE, UVRAG, LRATD2, PUDP, PARP14, PSD4, MEF2A, ATP5MG, CAPZB, ARID4B, DCXR, SIPA1L1, PRKDC, RPL6, SNX6, KIF3B, ASCC3, PKN2, SYTL4, CCAR1, USP11, PRRC2B, NEMF, COL18A1, S100A10,
CHCHD2, PITPNB, WWP1, TMSB10, METTL26, SETDB1, CORO1B, MIS18BP1, TBL1X, PCBD2, RO60, CDC25C, MAP4, DYNC1H1, CTTN, UBAP2, RPS19, UBB, GALNT10, CEP57, SFMBT1, IMMP2L, STAT3, XPO6, OLA1,
CCNK, HECTD4, RPS9, OTUB1, RREB1, TNRC18, EIF2S2, SSR2, ARFGEF3, LRIG1, PTRH2, PLEKHA7, IQGAP1, CALU, HMGB1, NUCKS1, NCOA3, TAX1BP1, NVL, NCOA1, ENOX2, SRRM2, PCBP3, LRSAM1, STK24,
DHX29, BCL9L, GSK3B, BRMS1L, SETD3, JARID2, SEC24A, CDYL, SEMA3C, MIA2, PDZRN3, REPS1, RPS27A, BPTF, GHITM, THRB, TMEM248, TMLHE, AGR2, UBE3C, EML2, UBA6, TRA2A, RPLP0, UCK2,
CNOT6, RAB30, PSMD2, CDK13, ZNF804B, PCNX2, ARFIP1, SYTL2, PPM1L, GOLGA4, EIF4G1, CNOT2, GOSR1, RPS2, GSE1, SFI1, PFKL, TMCC1, CUX1, SMARCAD1, GLCCI1, HMCN1, CAB39, CD81, MPP7,
ZNF785, RNASE1, ILF3, NHERF1, RACK1, SCAF11, ATP6V0E1, CNOT4, DCAF5, RPS24, KMT2A, IGF1R, KDM3B, TOP1, TRRAP, KPNB1, CDIN1, CTSD, CUL2, KIF14, ATP8B1, ATP5MC1, ANK3, RPS6KB1, CNIH4,
WASF2, FRS2, MAPT, ARFGEF2, HNRNPR, GATAD2B, COP1, LARP1B, ADAMTS19, CCT3, CCDC125, TANC2, RPS18, SEC61A1, CNST, CANX, EPRS1, OSBPL1A, TUBA1B, DDB2, SIK2, ENSA, UBC, NPNT, GLTP,
GPSM2, MDM4, SET, GFOD1, OSBPL10, FAF1, EIF4EBP2, CELSR1, PRXL2A, ZC3H18, DST, QKI, CHD6, CENPE, SEC63, BCL2L13, APLP2, HPS3, YWHAQ, SCAPER, GTF3C1, APRT, UBR1, LMAN2, BAZ2A,
APPBP2, SLC6A4, ANLN, XRCC2, RPL27A, GDE1, CPNE3, BACE1, ZFHX3, SSR1, CAMK2D, CUEDC1, EPC1, SPIDR, HSPA9, RUFY1, SCD, SON, ATP2B4, CTNNA1, CLSTN1, HSPD1, PICALM, LGR4, VAPA,
RPL12, ATP5F1E, COX6C, HNRNPU, GNPTAB, ITPRID2, ZFR, DHX57, ZNF217, BMP7, PRKAG1, GPAA1, ADCY1, CBX5, N4BP2L2, CYBA, CNNM2, NR2F2, H2AC6, MAP3K1, POLR1A, KLHL8, RAD51C, NCOR1, ATE1,
ALMS1, ZHX3, SREBF2, MICU1, CERCAM, RPTOR, KIF5B, LGALS3BP, GLRX3, UBE2E1, HIPK1, VPS13A, ABCA12, ECPAS, TMTC2, NFAT5, MROH1, PTPN13, GATA3, PRPF6, NOS1AP, FIS1, USP34, UGGT1, RAB7A,
SLC35E1, PLD3, THSD4, MRFAP1, XPO5, NUP205, STARD7, RNF103-CHMP3, DENND5B, ZNF367, TRAP1, PRR11, PPP1R14B, MYO6, IFI27, ARL6IP1, SECISBP2L, PPP3CA, AGO2, ANKRD17, EIF2AK2, IFI6, PLCG1, UBA1, PIGU,
TMEM164, PPM1H, NSD1, CSTF3, STK10, XRCC5, TPM3, PRKCZ, RBM12B, BDP1, CENPP, MYO5A, NT5C2, RPL18, SUPT3H, HSPB1, XPOT, RPLP2, RBM4, GSTO2, CADPS2, ZZZ3, ACLY, GTPBP4, TASP1,
SLC19A1, HACL2, PRKCSH, DICER1, ESRP1, SLC27A4, SLC25A17, SLC20A2, MESD, TSPAN15, GRHL2, RPS6, ARHGAP32, MUC16, TOR1AIP2, LDLRAD3, RAPH1, RPL13A, BCAS4, MACROH2A1, SNF8, HNRNPA2B1, BMPR1B, CABIN1, BMPR2,
PGCKA1, ABAT, PKM, RPL15, NOL11, PDIA4, ZNF138, BRD2, SCFD1, ASCC2, ATMIN, ZNF496, GRB2, HS3ST3A1, ERBB4, TUG1, ZC3H14, FUBP3, CSDE1, KRT18, GNGT1, SLC16A7, DNAJC7, DENND6A, CA2,
FBXW7, MAP3K20, SIPA1L2, NAP1L4, ZNF107, GREB1L, KRT8, CPA6, VAC14, ASH1L, TSEN2, ATP9A, WAPL, SLC25A2, TAC4, RPS4X, COX8A, CYFIP1, PRKAR2A, BIRC6, DIDO1, ARHGEF28, CTCF, LEMD3, MORF4L1,
ARHGDIA, PLCB1, CYP1B1, BAZ1A, MTDH, PIK3R1, MRTFB, METTL16, PLK2, DHX36, METTL8, NFATC2IP, MNAT1, NHP2, CRK, TRIM25, AK1, MTHFD1L, POLR2L, PDXDC1, XBP1, CALM1, YWHAE, IBTK, SLC12A9,
CLTC, RPL10A, NHLRC2, PCGF6, SCAI, SGCG, VEZF1, RPL35A, MBD4, GNAS, LIMA1, CMTM6, OSGIN2, FOXN2, CIAO1, SLC37A1, POU2F1, ARHGAP11B, TTC19, INO80, SLC1A5, MAML3
